Organism: Homo sapiens
Source: Enrichr library LINCS L1000 Chem Pert Consensus Sigs
Set type: genes differentially expressed after treatment with a drug or compound
Resource: https://maayanlab.cloud/sigcom-lincs/#/Download

Up-regulated or higher (246):
AAMDC, ABCC5, ABHD10, ACP5, ACSL5, ACTA2, ACYP1, ADA2, ADGRE5, ADI1, AIF1, AKAP7, ALDH1A2, ALDH3A1, ALDOC, ALG8, AMACR, ANO10, ANP32E, ANXA1, ARRB2, ASF1B, ATP5MC1, ATXN1, BHLHE41,
BIRC5, BLVRB, BMP4, BST1, C1QTNF3, C7, CARHSP1, CASP2, CAST, CCDC47, CCL18, CCNB1IP1, CD1C, CD2, CD200, CD209, CD302, CD44, CD48, CDC20, CDC42, CDH2, CDK5RAP3, CDKN3, CEACAM5,
CEACAM6, CENPU, CEP55, CKS2, CLEC11A, CNN1, COMMD8, COX16, COX6B1, CRIP1, CRNN, CRYBG1, CRYL1, CST3, CST7, CSTA, CTSG, CTSW, CYCS, CYP1B1, DACH1, DCXR, DDX3Y, DEFB1, DHCR24,
DHRS11, DLST, DNAJC9, DNASE1L3, DPM3, DRC9, EAPP, ECM1, EIF1AY, ELANE, EMP1, EMP3, EMX2, EREG, ERG28, EVL, FCGR2B, FCN1, FGFR3, FGR, GALNT12, GATM, GCA, GCHFR, GLUL,
GNA15, GPER1, GSTA4, GSTT1, HACD1, HEBP1, HEG1, HEPH, HERC5, HLA-DRA, HLA-DRB1, HOPX, HOXB7, HOXD11, HP, HPGD, HSD11B1, HSPB1, IARS2, ID2, ID4, IDE, IDH2, IFITM1, IFITM2,
IGFBP2, IL2RG, IMPA2, IVL, JPT1, KDM3A, KDM5D, KLK11, KLK13, KRT13, KRT6A, LAMP3, LCK, LEF1, LGALS1, LGALS3, LGR5, LIG1, LMO4, LTF, LY6D, LYST, MAL, MALL, MAOA,
MARCO, MCOLN1, MDFIC, MEA1, MFF, MMP12, MPO, MPP1, MRPL33, MRPS16, MS4A4A, MS4A6A, MSMO1, MYB, MYH11, MYLK, MYRIP, NME4, NTS, NUSAP1, PAH, PAK1, PCTP, PGAM1, PIP5K1A,
PLBD1, PLIN3, PLN, PLVAP, PMEL, PPA2, PPARG, PPP1R3C, PRAME, PRKAG1, PRKCA, PRKCH, PTTG1, QPCT, RAB25, RAB32, RAB38, RAD23B, RAMP1, RBKS, RHCG, RNASE3, RNF167, RNH1, RPS4Y1,
RPS5, S100A10, S100A12, S100A7, S100A8, S100A9, SATB2, SCD, SELENOP, SERPINB2, SLC1A1, SLC47A1, SLC5A6, SLC75A1, SNX11, SPAG4, SPARC, SPARCL1, SPINK2, SPINK5, SPRR1A, SPRR1B, SPRR3, SPTSSA, SQLE,
SRC, STK26, TAF15, TAGLN, TARP, TCFL5, TECR, TFDP2, THOC7, TIMM9, TMPRSS11D, TMPRSS11E, TRAPPC3, TYR, TYRP1, UBE2E1, UBL5, VCAN, WT1, ZEB2, ZNHIT3

Down-regulated or lower (247):
ABCG1, ADGRE2, ADIRF, AGO2, AKAP12, AKR7A2, AKR7A3, ANOS1, APOD, ARG2, ARMCX3, ARNT2, ASNS, ASS1, ASXL2, ATP7A, ATP9A, AUTS2, BCL7A, BICC1, C3, CAMK2N1, CAMSAP2, CARD10, CASD1,
CCDC86, CDH11, CDKN1A, CDV3, CHAC1, CHST15, CLU, COL16A1, COL9A3, CTBP1, CUL4A, CX3CR1, CXCL10, CXCL11, CXCL14, CXCL2, CXCL9, DBN1, DCLK1, DCX, DDAH1, DDX3X, DEGS1, DLK1, DNAJA3,
DNAJB6, DNAJC12, DNMT3B, EDNRA, EIF5A, ENPP1, EPCAM, ERBB3, ETS2, F3, FADS3, FBN2, FCGBP, FGFR1, FHL2, FIS1, FKBP4, FLRT2, FOXF1, FTH1, FUT1, GAL, GAREM1, GCLM, GDF15,
GLCE, GNAS, GREM1, GSTM3, HAUS3, HK2, HOXC10, HSPA8, IFRD1, IGF2BP3, IGSF1, IL17B, IL1B, IL6, IL6ST, INA, INHBB, INSM1, IRF9, ISG20, ITGA6, ITGB1BP1, ITIH5, JAG1, JAM3,
KIF1A, KIF2A, KPNB1, KRT18, L1CAM, LAMA4, LAMB1, LAP3, LDOC1, LGALS3BP, LOX, LOXL2, LPAR1, LPAR2, LTB, LY6E, MAGEA4, MAN1C1, MAP3K7CL, MBP, MCL1, MEOX2, MEST, MET, MGLL,
MICAL1, MLLT3, MSANTD2, MT1X, MTCL1, MTUS1, MX1, MX2, NADK, NAV2, NBL1, NEFH, NFKBIA, NID2, NLGN4X, NOP56, NOTCH2NLA, NR4A2, NRG1, NTRK2, NUCLEOLIN, NVL, NXN, OGN, OLFM1,
PDGFD, PDGFRL, PDIA4, PDZD2, PEG10, PFDN2, PIEZO2, PIK3CA, PJA1, PLAAT3, PLAAT4, PLK2, PLXNB2, POLR3E, PPBP, PPIB, PPP1R1A, PRKAR2B, PRPF4, PRRC2C, PTHLH, PXDN, RAP1GAP2, RBPMS, REEP1,
RELB, RET, RFTN1, RGS1, RGS16, RGS5, RNF19B, RPS27L, RSAD2, RTN1, RTN2, RUNX1, RUNX1T1, SCG2, SCG5, SCGB1D2, SCGB2A1, SCGB2A2, SEMA6A, SFRP1, SGCE, SGK1, SLC35D1, SLC38A1, SLC7A11,
SLIT2, SMAD3, SMC1A, SNAP25, SOCS1, SOD2, SOX11, SOX9, SPON2, SRM, STC2, STIP1, STK10, STK39, STMN2, TACC2, TAP1, TCF4, TENM3, TENT4A, TES, TFAP2C, TFF1, TFPI2, TGFBR2,
THAP11, TLR4, TM9SF3, TMED5, TNFAIP6, TNFRSF10B, TNS3, TRIB3, TRIM8, TUBB2B, TXNRD1, UGDH, VNN1, WASL, WTAP, WWC1, ZC3HAV1, ZEB1, ZMAT3, ZNF281, ZNF586, ZNF91

Set: Acexamic-Acid
